Set: BRD-K84924563_6-diazo-5-oxo-l-norleucine_A673_6.0_h_40.0_um
Species: Homo sapiens
Database: Harmonizome dataset LINCS L1000 CMAP Signatures of Differentially Expressed Genes for Small Molecules
Set type: small molecule perturbation
Association: gene-small molecule associations by differential expression of gene following small molecule perturbation
Measurement: gene expression by L1000 assay

Increased expression (75):
- 1060P11.3
- ABCB1 (ATP binding cassette subfamily B member 1)
- ADAMDEC1 (ADAM like decysin 1)
- AHR (aryl hydrocarbon receptor)
- C3 (complement C3)
- CCL19 (C-C motif chemokine ligand 19)
- CD69 (CD69 molecule)
- CFB (complement factor B)
- CLDN4 (claudin 4)
- CLIC4 (CLIC family member 4)
- CRYZ (crystallin zeta)
- CXCL10 (C-X-C motif chemokine ligand 10)
- CXCL11 (C-X-C motif chemokine ligand 11)
- CXCL13 (C-X-C motif chemokine ligand 13)
- DDX60 (DExD/H-box helicase 60)
- DSP (desmoplakin)
- EHF (ETS homologous factor)
- FXYD3 (FXYD domain containing ion transport regulator 3)
- FZD6 (frizzled class receptor 6)
- GDF15 (growth differentiation factor 15)
- GLS (glutaminase)
- GRIA2 (glutamate ionotropic receptor AMPA type subunit 2)
- GUCY1B1 (guanylate cyclase 1 soluble subunit beta 1)
- HERC6 (HECT and RLD domain containing E3 ubiquitin protein ligase family member 6)
- HLA-DPA1 (major histocompatibility complex, class II, DP alpha 1)
- HLA-DQA1 (major histocompatibility complex, class II, DQ alpha 1)
- IFI27 (interferon alpha inducible protein 27)
- IFIH1 (interferon induced with helicase C domain 1)
- JCHAIN (joining chain of multimeric IgA and IgM)
- KLK5 (kallikrein related peptidase 5)
- KRT14 (keratin 14)
- KRT15 (keratin 15)
- KRT16 (keratin 16)
- KRT17 (keratin 17)
- KRT23 (keratin 23)
- KRT5 (keratin 5)
- KRT6A (keratin 6A)
- KRT6B (keratin 6B)
- KYNU (kynureninase)
- LUM (lumican)
- MAGEA3 (MAGE family member A3)
- MAP7 (microtubule associated protein 7)
- MB (myoglobin)
- MBP (myelin basic protein)
- MGAT2 (alpha-1,6-mannosyl-glycoprotein 2-beta-N-acetylglucosaminyltransferase)
- MMP7 (matrix metallopeptidase 7)
- MPZL2 (myelin protein zero like 2)
- MTERF3 (mitochondrial transcription termination factor 3)
- MYO6 (myosin VI)
- OPN3 (opsin 3)
- PAM (peptidylglycine alpha-amidating monooxygenase)
- PERP (p53 apoptosis effector related to PMP22)
- PHACTR2 (phosphatase and actin regulator 2)
- PLAAT4 (phospholipase A and acyltransferase 4)
- PLAGL1 (PLAG1 like zinc finger 1)
- PLEKHF2 (pleckstrin homology and FYVE domain containing 2)
- PRAME (PRAME nuclear receptor transcriptional regulator)
- PRKACB (protein kinase cAMP-activated catalytic subunit beta)
- PSMD10 (proteasome 26S subunit, non-ATPase 10)
- PTP4A1 (protein tyrosine phosphatase 4A1)
- RGS1 (regulator of G protein signaling 1)
- SCAMP1 (secretory carrier membrane protein 1)
- SERPINB3 (serpin family B member 3)
- SFN (stratifin)
- SLPI (secretory leukocyte peptidase inhibitor)
- SPRR1A (small proline rich protein 1A)
- SPRR1B (small proline rich protein 1B)
- STK26 (serine/threonine kinase 26)
- TACSTD2 (tumor associated calcium signal transducer 2)
- TIMM22 (translocase of inner mitochondrial membrane 22)
- TMEM123 (transmembrane protein 123)
- TUSC3 (tumor suppressor candidate 3)
- UBE2A (ubiquitin conjugating enzyme E2 A)
- VWA5A (von Willebrand factor A domain containing 5A)
- WNT5A (Wnt family member 5A)

Decreased expression (38):
VCAN, ELANE, FGFR1, TREM1, UCHL1, GSTM2, HBB, MT1F, B3GNT1, SPARC, DIRAS3, ENO1, ZNF586, PRDX2, MT1X, PEBP1, SHC1, PSAP, MS4A3, EIF5A, G0S2, DPYSL3, GSTM1, MT1G, XIST,
ORC1, YWHAE, RNASE2, PRTN3, CLC, AZU1, GPI, MT1HL1, MT1H, BLTP2, CXCL12, MPO, MT1E
